Organism: Homo sapiens
Source: Harmonizome dataset Tahoe Therapeutics Tahoe 100M Perturbation Atlas
Set type: drug perturbation
Association: gene-drug perturbation associations by differential expression of gene following drug perturbation
Measurement: gene expression by RNA-seq

Increased expression (100):
- HSP90AA1 (heat shock protein 90 alpha family class A member 1)
- ENO1 (enolase 1)
- MCL1 (MCL1 apoptosis regulator, BCL2 family member)
- STC1 (stanniocalcin 1)
- ADARB2 (adenosine deaminase RNA specific B2 (inactive))
- ACTG1 (actin gamma 1)
- NR3C1 (nuclear receptor subfamily 3 group C member 1)
- CPE (carboxypeptidase E)
- SCG2 (secretogranin II)
- GBE1 (1,4-alpha-glucan branching enzyme 1)
- HSP90AB1 (heat shock protein 90 alpha family class B member 1)
- CAMK1D (calcium/calmodulin dependent protein kinase ID)
- POTEF (POTE ankyrin domain family member F)
- MCTP1 (multiple C2 and transmembrane domain containing 1)
- INHBA (inhibin subunit beta A)
- CHGB (chromogranin B)
- VGF (VGF nerve growth factor inducible)
- RORA (RAR related orphan receptor A)
- ERRFI1 (ERBB receptor feedback inhibitor 1)
- IGFBP2 (insulin like growth factor binding protein 2)
- HSP90B1 (heat shock protein 90 beta family member 1)
- NDRG1 (N-myc downstream regulated 1)
- PDIA6 (protein disulfide isomerase family A member 6)
- DOCK5 (dedicator of cytokinesis 5)
- MYH9 (myosin heavy chain 9)
- SVIL (supervillin)
- MDGA2 (MAM domain containing glycosylphosphatidylinositol anchor 2)
- VEGFA (vascular endothelial growth factor A)
- IGFBP5 (insulin like growth factor binding protein 5)
- EIF4A1 (eukaryotic translation initiation factor 4A1)
- BZW1 (basic leucine zipper and W2 domains 1)
- KIF26B (kinesin family member 26B)
- HOMER1 (homer scaffold protein 1)
- DGKD (diacylglycerol kinase delta)
- ASPH (aspartate beta-hydroxylase)
- HMGB3 (high mobility group box 3)
- TIPARP (TCDD inducible poly(ADP-ribose) polymerase)
- EFNA5 (ephrin A5)
- HIVEP2 (HIVEP zinc finger 2)
- P4HB (prolyl 4-hydroxylase subunit beta)
- RPL3 (ribosomal protein L3)
- BACE2 (beta-secretase 2)
- LIMCH1 (LIM and calponin homology domains 1)
- RUNX1 (RUNX family transcription factor 1)
- SGIP1 (SH3GL interacting endocytic adaptor 1)
- HSPA8 (heat shock protein family A (Hsp70) member 8)
- CHGA (chromogranin A)
- TSPYL2 (TSPY like 2)
- KCNMB3 (potassium calcium-activated channel subfamily M regulatory beta subunit 3)
- SP100 (SP100 nuclear body protein)
- CALR (calreticulin)
- NPM1 (nucleophosmin 1)
- SET (SET nuclear proto-oncogene)
- EEF2 (eukaryotic translation elongation factor 2)
- GPATCH2L (G-patch domain containing 2 like)
- MSN (moesin)
- CTNNB1 (catenin beta 1)
- ST18 (ST18 C2H2C-type zinc finger transcription factor)
- FOS (Fos proto-oncogene, AP-1 transcription factor subunit)
- ANKH (ANKH inorganic pyrophosphate transport regulator)
- RPL4 (ribosomal protein L4)
- PITPNC1 (phosphatidylinositol transfer protein cytoplasmic 1)
- RGS17 (regulator of G protein signaling 17)
- NBEA (neurobeachin)
- EGFR (epidermal growth factor receptor)
- BRD2 (bromodomain containing 2)
- PHLDA1 (pleckstrin homology like domain family A member 1)
- CACNA1A (calcium voltage-gated channel subunit alpha1 A)
- ZFHX3 (zinc finger homeobox 3)
- LSAMP (limbic system associated membrane protein)
- AKAP12 (A-kinase anchoring protein 12)
- PAEP (progestagen associated endometrial protein)
- CEMIP2 (cell migration inducing hyaluronidase 2)
- GPAT4 (glycerol-3-phosphate acyltransferase 4)
- NAV1 (neuron navigator 1)
- PRG2 (proteoglycan 2, pro eosinophil major basic protein)
- NANOS1 (nanos C2HC-type zinc finger 1)
- GRB10 (growth factor receptor bound protein 10)
- BNIP3L (BCL2 interacting protein 3 like)
- APLP2 (amyloid beta precursor like protein 2)
- EIF2AK2 (eukaryotic translation initiation factor 2 alpha kinase 2)
- NAV2 (neuron navigator 2)
- PARP14 (poly(ADP-ribose) polymerase family member 14)
- EYA2 (EYA transcriptional coactivator and phosphatase 2)
- ADARB1 (adenosine deaminase RNA specific B1)
- AKAP13 (A-kinase anchoring protein 13)
- AGO2 (argonaute RISC catalytic component 2)
- PTGS1 (prostaglandin-endoperoxide synthase 1)
- AHR (aryl hydrocarbon receptor)
- SETX (senataxin)
- BNIP3 (BCL2 interacting protein 3)
- SMAD3 (SMAD family member 3)
- CNTNAP2 (contactin associated protein 2)
- SFPQ (splicing factor proline and glutamine rich)
- HUWE1 (HECT, UBA and WWE domain containing E3 ubiquitin protein ligase 1)
- EGLN3 (egl-9 family hypoxia inducible factor 3)
- SDK1 (sidekick cell adhesion molecule 1)
- PYGL (glycogen phosphorylase L)
- CCT6A (chaperonin containing TCP1 subunit 6A)
- AATF (apoptosis antagonizing transcription factor)

Decreased expression (100):
NALF1 PDE10A PTMA TENM1 PEG10 ROBO1 SLC7A2 KCND2 TENT5A TOP2A CENPF SYT1 NFIA PDE4B TRIO ADGRL2 MIS18BP1 NCOR1 PEX5L NKAIN2 AOPEP RIMS2 RERE TXNRD1 CCDC88A
RAD21 RIT2 FUS SINHCAF CALCA DGKB BCAS3 FTL REV3L MATR3 SPIDR PRKDC PCCA WSB1 G2E3 PACS1 CMSS1 SLC36A4 MARCHF6 ARB2A SMC4 CAMTA1 RPS6 FGF14 H1-0
TPD52 PRKD1 LCORL DNAH5 SMYD3 JAZF1 SLF1 NIPBL PCSK1 CHD7 TPR KCNH7 HSPA5 GPHN CADM1 MKI67 NCAM1 RAD51B CACNA1D NRXN1 HMGB2 TNRC6B PARD3 TAF1D TFDP2
FCHSD2 KHDRBS1 IGF1R KANTR MTMR7 DPYSL3 SASH1 TCF7L2 RPS21 PLCB1 KDM3A HNRNPH1 ANKRD28 DTNA CADM2 NIPSNAP2 AP3B1 RAB2A BRWD1 UBR5 KIAA0825 ARL6IP1 ZNF292 FAF1 PPARGC1A

Set: ETC-206_SHP-77
ETC-206 perturbation in SHP-77 cell line (Tahoe Therapeutics)
